Organism: Homo sapiens
Source: Enrichr library SysMyo Muscle Gene Sets
Set type: genes differentially expressed in disease samples or models against controls
Resource: http://sys-myo.rhcloud.com/

Up-regulated or higher (1086):
AKAP4, LILRA4, SYMPK, ODF1, CELSR1, PITPNA, GPATCH3, KL, APBB1, NAP1L2, SNRPD1, BTG2, ACP5, DAAM2, EREG, METTL9, RGS20, FBN2, ZKSCAN1, ZZEF1, IKBKE, ATF6, H2AC4, TDG, PTPRC,
ALX1, ARPC1A, PDZK1IP1, CHEK2, BFSP1, RYR2, GNAI3, GNL1, WT1, UTP14C, OLFM4, RREB1, SHC3, CCL11, CHRFAM7A, ZFAND2B, SLC2A2, MTFR1DYNLT3, CTAG1B, ABCC3, POU4F1, MAPK4, ASGR2, KCNA3, ZNF251,
APOL1, SLC22A5, POLE2, PUS1, PDE8A, N4BP2L2, RPUSD2, TELO2, PEX12, BMP7, RNASE6, RFC4, NPFF, WNT2, MPP3, ESPN, H4C2, XDH, SMC2, APOC4, MRTFA, HBA2, LYZL6, ADGRB2, SRC,
ITGA6, ASTN1, ACRV1, PNLIPRP1, SPTAN1, IVL, GRAP2, DNER, GARRE1, PMS2P3, MTERF2, CRYGA, GBP2, PSG3, AKAP17A, POU2AF1, GMEB1, RCC1, CHN1, ITGAX, TSC2, SHROOM2, EYA2, ACACA, PDE4B,
GRK4, KATNAL1, ZNF30, NME1, CSRP2, TTBK2, PRPF19, H4C4, STX6, ISY1, FAM13A, HYAL3, LTB, UBE2L6, POR, CNTN1, NR5A2, SKIC3, CD5, CSNK2A2, CERS1, TGDS, PRSS12, NDRG1, EPHA2,
RTN4RL1, ZNF74, RPS3, CRYBB1, RBM33, CD109, TAGLN2, PRAMEF12, ANGPTL4, MDC1, DENND4A, NOP14, GGCX, ARRB2, TRIP11, ZFP30, HPX, CSK, H2AC8, PTTG1, S100A3, VTN, S1PR1, NINJ1, ECPAS,
ZNF286A, EPHA1, ITGA9, ERCC5, TPH1, PTPN14, IDO1, ICAM1, ABR, KNG1, IGSF6, ACKR5, TES, SLC25A36, RASD1, ABCF2, CDC42EP3, NUFIP1, SAT1, SIPA1L1, HECW1, CASP6, HTR2A, BUD13, IRF4,
IFI6, DUSP4, FAM3A, PAQR8, PIK3R1, PMP22, SLC4A8, ATP6V0D1, ATF3, IL16, JUP, SLC6A15, DHDH, HAO1, GTF3A, RAB5C, KIAA1549L, IGLL1, ERAP1, HYAL2, CHRNA7, PSG6, TNFRSF11B, PTPRO, F5,
CYP3A4, SLC22A1, CAND2, TRDMT1, CD1D, TXK, PIGO, CCL1, CGA, MARCHF4, WNK1, ANGPT2, LBP, BMERB1, OBSL1, C4orf36, MAGEB2, TTC39A, KICS2, APOM, TNIP1, CYP2A6, PVR, ADAM15, SNPH,
NELL2, TRMO, FGFR3, SLC3A1, IGSF1, CSF3R, PLOD2, DHODH, XRCC4, CCL13, KLRC3, ADAMTS1, BTBD7, MAPK13, NDUFC1, LIPC, FAM120A, UNC119PON1, PPEF2, ABCB4, NUDT21, BTN3A3, MELK, MLL4, LINC01587,
NOS3, LPGAT1, ZNF184, MICALL1, ALAS2, TGFA, CCL5, SCGB1A1, SLC4A1, WRN, FUT6, PSAT1, NRK, TRIM10, PIP5K1C, H4C8, BTAF1, ZNF629, PUM3, OSTF1, VTI1B, PI4KB, DLGAP1, LAIR1, ZNF35,
PDCL, SMPD1, BCR, ASPH, MED12, ITPKAGDF5, CHMP1B, FYN, BLZF1, GPR17, SLC35A2, LRRN3, DIRAS3, NDUFV1, EDEM3, JADE2, PFKFB3, MT1B, IRF5, RP5-1187M17.10, ZSCAN32, INSM1, PYGB, HYOU1, C2,
CR2, PRAME, GATAD2A, PCDH7, ZNF79, PIP5K1B, SCG5, FKBP2, SAC3D1, CD96, DPP6, SETD1A, CDS1, GBA1, MTIF2, MAP4K2, CHEK1, SPAG5, PLEK, NRL, MRPL46, RARRES1, CETN1, NEK2, ART4,
SYT11, GOLGA1, TUBB1, H4C16, SFPQ, CNR2, BHLHE40, EGFLAM, DHCR7, PLGLB1, MATK, CCNF, PSG4, SUN2, HYAL1, MSRA, GARS1, RARB, RND1, XPA, NAT10, GSK3B, KRT13, S100A11, CCNH,
ALDH1L2, PKD2L1, DICER1, UNC5B, MS4A2, SLC14A2, FMNL2, TRANK1, MOG, PCNT, SLC31A2, KLHL35, OSMR, BUD23, LILRB3PTGER3, NFE2L2, SMN2, CLDN3, AFAP1, COASY, QPCT, MX2, H4C14, ENPEP, FOXA3,
SURF2, MTMR11, ST3GAL4, SLC9A1, POLR3C, PRTFDC1, SLC2A3, CELA3B, TPM4, VAMP2, KPNA2, MATN1, REST, SYT1, H4C13, JUNB, NLRC5, STMN2, GCC2, BDKRB1, MDM2, AIMP1, APLNR, TCN2, ZNF75D,
H4C15, MSLN, ABCB1, C2CD2L, CDK16, FZD4, ASGR1, HDAC4, MAZ, CRCP, RIN2, TMPRSS2, TAF5, UGT2B17, ASPA, ING1, SPTSSA, TSPAN8, ZNF443, GLB1, TCF20, ABAT, VEGFC, NUTF2, PHLDA1,
SLC67A1, IFITM3, CCDC144A, GJA9, INVS, IFI16, SBNO2, BATF, CENPI, FCGR1A, H4C5, NR6A1SHC1, TMEM140, ACKR1, MAP4K1, MATN2, MADCAM1, CTAG1A, CFB, NDST1, B4GALT5, DEPDC1BPSMB8, STK17B, NRG1, AP1G2,
AC005324.8-001, BTG3, PIGC, PTAFR, CARHSP1, F2RL1, HBA1, CFDP1, AGR2, UBA1, GK2, SERPINA3, GRK5, NUMB, GPRASP1, ADAM5, AP1S1, IGFBP2, ZNF702P, SERPINB2, ZNF331, RP11-1280I22.1, CELF1, NCOA6, NUCB1,
GCDH, PHTF1ZFYVE26, SLC15A2, MZF1, PHF21A, KRT5, GPSM2, TYW1, TNC, CLIC1, TRPV6, DPP4, POLR2F, RAB31, BRCA1, SEL1L3, CHI3L2, MT1E, TYRP1, AASS, VPS45, PHF8, BAALC, APOLD1, RAE1,
MAGEC1, TOMM20, SERTAD4SERPINB1, DGKI, WDR55, KCNQ1OT1, HSD3B1, AREG, P3H3, ZKSCAN7, BAMBI, VEGFA, RTN3, MEGF8, CTSE, SDC3, SLC11A1, MEG3, CEACAM6, DNAH3, KLF1, TGM2, CCINPOU1F1, AFF3, RAB29,
KYNU, S100A8, NFKB2, KRT75, PBX2, SDF2L1, Z99715.1, TAC1, B4GALT4, SEMA4D, IER3, PRELID3A, H4C12, PF4, SRM, PNO1, SLIT1, ARMCX6, KIAA0040, TEKT2, MX1BCAM, HOXB6, PSMC3, HPS3, NAP1L4,
TRIM38, ENOSF1, ZNF3, R3HDM1, MARCKSL1, DGKA, SLA, TLR2VDR, PRSS2, RAD51D, SLC9A5, EYA3, ESAM, GNB5, MT1H, PRIM1EDIL3, ZNF124, PHLDA2, SLC25A27, PCP4, PDE4D, PTGFRN, ZNF34, CENPE, TCF4,
CEACAM5, BST1, TOP3B, PPP2R5D, SUSD6, FAM185A, CHP1ZNF204P, DNM1, ANGPTL2, DEFA4, FABP6, GDI1, FOLH1, SELL, RAB26, OR2A7, NR1H4, ACKR3, AZGP1, PDXP, RGS3, TRIM29, APLP1, IRF2BPL, PDE6A,
ZFR, DAPK2, MAP1A, FAM107A, PRPF3, EIF5B, KLF10, ACVR2A, ASIC2, TTLL4, AC239868.3, NCBP1, AAK1, TRIM27, ASMTL, CD79B, ABCC2, TMEM216, CARTPT, MLC1, BLVRB, PSG5, CACNB2, SMAD3, ARFRP1,
RP11-467L13.5, BNIP1, GRM3, BIRC3, UGGT2, HES1, CELF2, CLCN5, MESD, EDN3, ZPBP, CTSV, ZNF544, DSG1, GAS5, GPM6A, CDR2, PTPRR, POLDIP3, TP53BP1, PGR, FPGT, MAMLD1, KLF6, CDC7,
TEK, MLLT3, PABPN1, TOR1B, ARID5B, MEST, LDLR, STC1, BCAR1, CCL18, CES2, LOXL2, SAFB2, EPHB4, CDK1, SIK2, KCNN3, CASR, FAM193A, CLP1, CTSK, B4GALNT3, GABARAPL1, GTF2H1, SACM1L,
CA11, ABHD3, EPYC, KCNJ8, SIK1, CHD8, IL1RAP, NGFR, LRRTM2, AHR, LYST, MCM3, WIPF2, EIF4A1, CD70, CCNT1, MOV10, MMP7, BBX, MANBA, KATNIP, EPB41L1, TTK, SECTM1, FBLN7,
PLAUR, CENPF, DERA, CCDC6, RRP1B, PLCH1, CD14, KLK8, IP6K3, SLC15A1, HELQ, HMGXB3HBG2, LRP1, ZSCAN12, ZNF566, PLXNA3, SUGP1SYK, PORCN, GAD1, PTGER2NFIC, NRIP1, RFTN1, TYR, PAX5, KCNE3,
ELL3, KCNJ1, AC244230.1, CLEC10A, SLC27A4, CCDC57, ENPP3, PLA2R1, MTM1, VASP, PPP5C, SULT1E1, RBM39, RNF112, DGCR6L, PDE2A, FUT1, PHF1, CCT2, DUSP1, PRRG3, CXorf38, ANXA2R, NFATC4, PASK,
ASRGL1, NUDCD1, ISL1, RFXAP, NTRK3, DLX4, NKX2-2, NFKBIE, RGS13, NUDT1, TNPO2, HMMR, RP4-800G7.2, TRAF6, STAT6, ACVR2B, APOC2, CHGA, KCNJ3, C8B, EIF2AK2, CPNE8, ADAM8, OPRK1, ACACB,
TRH, ANO3, SKAP1, GATAD1, TBR1, COL7A1, VAT1, FADD, BMP6, ARHGEF2, DNAH9, BRSK2, STXBP1, PRM2, SH2D1A, SCD5, PPARG, CXCL10, UCK2, S100A12, MPDU1, KLF5, FAM110A, HSD17B3, IBSP,
S100P, INHBB, UGT2B7, PTPRG, IL6R, SERPINB7, SLC12A3, SPRR3, AFF2, IER2, CCRL2, PRPF8, NAPSA, CPB2, HMOX1, EEF1A2, SMN1, CD3G, ARHGEF9, NDC80, MRPL14, LUZP1, UBN1TOX3, OVOL1, EMC1,
GLS2, APBA1HIST1H4F, HPGDS, CCL4, FZD9, IL4R, SFXN3, GLI3, IRF7, LMAN1, EFR3A, SERPINA7, H4C9, PPEF1, FCGR2B, MYCL, GRIA3, BTD, ACAN, WNT7A, LRRC8C, ABCC10, RNF44, RSBN1L, PSG2,
PTGES, GEMIN4, APCS, PDIA2, H4C1, IGF2R, RNASE4, FASTKD4, POP1, ATG2A, BRAF, PATL2, CORO2A, MPL, KIF14, SYCP2LILRB4, PAH, OAS2, AC005067.1, H4C3, NMT1, VPS33A, GNAT2, PLS1, TYMS,
LANCL1, MDFI, AC244033.1, TRPA1, TP53, SMU1, CELF6, ABCC5, EP400, ADGRE2, PADI2, FXYD2, PDS5B, RUNX3, ORC3, ADGRF4, CAPG, DYNLRB2, SORL1, GNAT1, SLC19A2, SERPINH1, DDR2, TNFRSF14, DUSP5,
NASP, MT2A, ADCYAP1, CCNB1, APLP2, NEO1, KRT19, AFP, MYO9B, COCH, SPINK1, NME6, SHBG, PHYKPL, GPR87, SEMA3F, GIT1, MST1, MAGEA9B, ZNF792, PRKCD, DLGAP5, RNF4, CDC42EP1, SEMA3A,
MMRN1, TMEM115, NUP205, MFSD2AFXYD1, C5, FOLR1, ASAP2, CFD, ADD2, NCAN, AGXT, ZNF175, MARK3, KCNJ13, SLC26A10P, KLRC1, RASSF2, DVL3, PPIP5K1, PPY, KMO, GSTA2, LAD1, LFNG, KCND2,
PBX1, HEXA, CKAP5, MYH11, C4BPB, SCAF11, ARSA, ARHGAP25, NPTX1, CEP68, APOB, WNT10B, CCL15, DNAJB11, CALD1, GUCA1A, STAT4, SCAMP4, TK2, PLXNB1, PDE6G, PDHA1, CALCA, CCL20, GUCY1A2,
GC, ABCC11LTF, TNP2, PLEKHH1, MYO7A, RASSF1, MAGEA9, ANXA8L1, ZIC3, MAL, SLC20A1, PLK1, MAGEA4, PTPRJ, NCSTN, TLR6, MOBP, TRAK2, CCL19, NFIL3, DIO3, NEU1, HSPD1, SLC16A4, H4C11,
G0S2, GRB7, PRICKLE3, RNF40, SERPINB8CHMP1A, CD1B, ASNS, FBXO7, ARSF, DOCK3, PLOD3, TRPC2, ITGB7, ARHGAP29, ACY3, PLGLB2, LY6E, MRE11, LAMP3, NRXN1, KANK1, ARL4D, DGKH, KCNAB2, MMP9,
INTS6L, PLEKHG1, ENTPD1, COL4A4, CCL7, BMP1, IL2RG, KLK2, ALDH18A1, APOC1, PLSCR1, ADPGK, IP6K1, SEZ6L, POU2F1, USP10, LTK, PRM1, ADAMTS9, SSR1, KIF13B, REG1B, NOP56, COMT, AP3B1,
KCNU1, TNFRSF1B, PPOX, AADAC, RTCA, RETSAT, CACNA1D, KIF26A, CP, LY6D, ZNF787, NTNG1, PDK2, LRRC41, SUGP2, CREB1, UMOD, IGF2, ANPEP, PFDN6, CREM, NELL1, ZBTB24, PTPRK, PRELP,
GABRE, PMEL, DUSP14, AC239868.2, ABCC8, SNCA, PLCG2, PDZK1, GDF1, BRDT, CU104682.2

Set: MGS70 Human vastus lateralis epinephrine v untreated PMID 15126512
Study: PMID:15126512
